# thiamine-1744

Organism: Homo sapiens
Source: Harmonizome dataset CMAP Signatures of Differentially Expressed Genes for Small Molecules
Set type: small molecule perturbation
Association: gene-small molecule associations by differential expression of gene following small molecule perturbation
Measurement: gene expression by microarray

Increased expression (99):
- TCTN1 (tectonic family member 1)
- RABL3 (RAB, member of RAS oncogene family like 3)
- LMF2 (lipase maturation factor 2)
- DEF8 (differentially expressed in FDCP 8 homolog)
- RBFOX2 (RNA binding fox-1 homolog 2)
- YIPF4 (Yip1 domain family member 4)
- MSH3 (mutS homolog 3)
- SMIM8 (small integral membrane protein 8)
- RUNDC3A (RUN domain containing 3A)
- C1QTNF3 (C1q and TNF related 3)
- RRP12 (ribosomal RNA processing 12 homolog)
- TRPM3 (transient receptor potential cation channel subfamily M member 3)
- NKIRAS2 (NFKB inhibitor interacting Ras like 2)
- CCT6A (chaperonin containing TCP1 subunit 6A)
- DMAC2 (distal membrane arm assembly component 2)
- DXO (decapping exoribonuclease)
- SCN10A (sodium voltage-gated channel alpha subunit 10)
- MAPKBP1 (mitogen-activated protein kinase binding protein 1)
- GMEB1 (glucocorticoid modulatory element binding protein 1)
- KCNJ3 (potassium inwardly rectifying channel subfamily J member 3)
- ADD2 (adducin 2)
- RORC (RAR related orphan receptor C)
- COPS7B (COP9 signalosome subunit 7B)
- GYPB (glycophorin B (MNS blood group))
- EFR3B (EFR3 homolog B)
- MXRA8 (matrix remodeling associated 8)
- NLE1 (notchless homolog 1)
- GLIPR1 (GLI pathogenesis related 1)
- EHMT2 (euchromatic histone lysine methyltransferase 2)
- NPDC1 (neural proliferation, differentiation and control 1)
- TAF1 (TATA-box binding protein associated factor 1)
- BRD3 (bromodomain containing 3)
- CHST2 (carbohydrate sulfotransferase 2)
- MPPE1 (metallophosphoesterase 1)
- SLC6A8 (solute carrier family 6 member 8)
- CDK6 (cyclin dependent kinase 6)
- NDRG2 (NDRG family member 2)
- PPM1F (protein phosphatase, Mg2+/Mn2+ dependent 1F)
- MYL10 (myosin light chain 10)
- BRAF (B-Raf proto-oncogene, serine/threonine kinase)
- PIP4K2B (phosphatidylinositol-5-phosphate 4-kinase type 2 beta)
- SF3A2 (splicing factor 3a subunit 2)
- PRRC2B (proline rich coiled-coil 2B)
- RANBP1 (RAN binding protein 1)
- MVK (mevalonate kinase)
- RPS4Y1 (ribosomal protein S4 Y-linked 1)
- IFITM3 (interferon induced transmembrane protein 3)
- ERCC8 (ERCC excision repair 8, CSA ubiquitin ligase complex subunit)
- THEM6 (thioesterase superfamily member 6)
- CNTNAP1 (contactin associated protein 1)
- ALDH1L1 (aldehyde dehydrogenase 1 family member L1)
- SLC17A4 (solute carrier family 17 member 4)
- APP (amyloid beta precursor protein)
- ZNRD2 (zinc ribbon domain containing 2)
- CKB (creatine kinase B)
- ANKRD40 (ankyrin repeat domain 40)
- GNL3L (G protein nucleolar 3 like)
- EEIG1 (estrogen-induced osteoclastogenesis regulator 1)
- CAMSAP1 (calmodulin regulated spectrin associated protein 1)
- HDAC5 (histone deacetylase 5)
- PSG4 (pregnancy specific beta-1-glycoprotein 4)
- RHBDF1 (rhomboid 5 homolog 1)
- TTC23 (tetratricopeptide repeat domain 23)
- H4C11 (H4 clustered histone 11)
- CEL (carboxyl ester lipase)
- CD177 (CD177 molecule)
- GON4L (gon-4 like)
- CLDN6 (claudin 6)
- RBM47 (RNA binding motif protein 47)
- F12 (coagulation factor XII)
- IQSEC1 (IQ motif and Sec7 domain ArfGEF 1)
- SIGLEC7 (sialic acid binding Ig like lectin 7)
- MST1 (macrophage stimulating 1)
- FES (FES proto-oncogene, tyrosine kinase)
- NIPAL2 (NIPA like domain containing 2)
- SPN (sialophorin)
- CEP152 (centrosomal protein 152)
- KAT8 (lysine acetyltransferase 8)
- MCC (MCC regulator of Wnt signaling pathway)
- RBCK1 (RANBP2-type and C3HC4-type zinc finger containing 1)
- FN1 (fibronectin 1)
- HRH3 (histamine receptor H3)
- MUC2 (mucin 2, oligomeric mucus/gel-forming)
- IFITM1 (interferon induced transmembrane protein 1)
- RAD9A (RAD9 checkpoint clamp component A)
- COQ4 (coenzyme Q4)
- KPNB1 (karyopherin subunit beta 1)
- EIF2B4 (eukaryotic translation initiation factor 2B subunit delta)
- HTRA1 (HtrA serine peptidase 1)
- NCR2 (natural cytotoxicity triggering receptor 2)
- RTEL1 (regulator of telomere elongation helicase 1)
- TNFRSF21 (TNF receptor superfamily member 21)
- SPDEF (SAM pointed domain containing ETS transcription factor)
- GIT2 (GIT ArfGAP 2)
- PAFAH1B3 (platelet activating factor acetylhydrolase 1b catalytic subunit 3)
- SLC5A5 (solute carrier family 5 member 5)
- CCDC7 (coiled-coil domain containing 7)
- CRAT (carnitine O-acetyltransferase)
- HOXA10 (homeobox A10)

Decreased expression (100):
- CTNNB1 (catenin beta 1)
- MGC12488
- HLA-DRB1 (major histocompatibility complex, class II, DR beta 1)
- ANKRD36B (ankyrin repeat domain 36B)
- APOBEC3C (apolipoprotein B mRNA editing enzyme catalytic subunit 3C)
- DPH2 (diphthamide biosynthesis 2)
- PRPF39 (pre-mRNA processing factor 39)
- HSPBP1 (HSPA (Hsp70) binding protein 1)
- ASB13 (ankyrin repeat and SOCS box containing 13)
- SLC35H1 (solute carrier family 35 member H1)
- C1GALT1 (core 1 synthase, glycoprotein-N-acetylgalactosamine 3-beta-galactosyltransferase 1)
- XPC (XPC complex subunit, DNA damage recognition and repair factor)
- ZNF430 (zinc finger protein 430)
- AP1AR (adaptor related protein complex 1 associated regulatory protein)
- TTPAL (alpha tocopherol transfer protein like)
- TSR2 (TSR2 ribosome maturation factor)
- TMUB2 (transmembrane and ubiquitin like domain containing 2)
- LOC390998
- NECAB3 (N-terminal EF-hand calcium binding protein 3)
- MISP (mitotic spindle positioning)
- CER1 (cerberus 1, DAN family BMP antagonist)
- RNF170 (ring finger protein 170)
- GPR183 (G protein-coupled receptor 183)
- KATNIP (katanin interacting protein)
- ZBTB48 (zinc finger and BTB domain containing 48)
- SOHLH2 (spermatogenesis and oogenesis specific basic helix-loop-helix 2)
- TJP2 (tight junction protein 2)
- WASF1 (WASP family member 1)
- TNFSF9 (TNF superfamily member 9)
- DEAF1 (DEAF1 transcription factor)
- KIF3B (kinesin family member 3B)
- ZCCHC8 (zinc finger CCHC-type containing 8)
- FZD2 (frizzled class receptor 2)
- LACTB2 (lactamase beta 2)
- FABP5 (fatty acid binding protein 5)
- MACIR (macrophage immunometabolism regulator)
- CFAP298 (cilia and flagella associated protein 298)
- ACADM (acyl-CoA dehydrogenase medium chain)
- DYNC1LI1 (dynein cytoplasmic 1 light intermediate chain 1)
- GNA12 (G protein subunit alpha 12)
- SLC25A24 (solute carrier family 25 member 24)
- IFNA17 (interferon alpha 17)
- GIN1 (gypsy retrotransposon integrase 1)
- MINDY3 (MINDY lysine 48 deubiquitinase 3)
- RHOH (ras homolog family member H)
- DND1 (DND microRNA-mediated repression inhibitor 1)
- GRM6 (glutamate metabotropic receptor 6)
- DAP (death associated protein)
- MPHOSPH8 (M-phase phosphoprotein 8)
- RBM14 (RNA binding motif protein 14)
- RABGGTA (Rab geranylgeranyltransferase subunit alpha)
- CDC73 (cell division cycle 73)
- MNS1 (meiosis specific nuclear structural 1)
- B3GNT2 (UDP-GlcNAc:betaGal beta-1,3-N-acetylglucosaminyltransferase 2)
- HIRA (histone cell cycle regulator)
- ACO1 (aconitase 1)
- KLHL21 (kelch like family member 21)
- UNG (uracil DNA glycosylase)
- SEMA4D (semaphorin 4D)
- TYW2 (tRNA wybutosine-synthesizing protein 2)
- BATF3 (basic leucine zipper ATF-like transcription factor 3)
- USP39 (ubiquitin specific peptidase 39)
- ABHD11 (abhydrolase domain containing 11)
- AVEN (apoptosis and caspase activation inhibitor)
- ALPK1 (alpha kinase 1)
- NEAT1 (nuclear paraspeckle assembly transcript 1)
- TIMM17B (translocase of inner mitochondrial membrane 17B)
- FGL1 (fibrinogen like 1)
- SCYL2 (SCY1 like pseudokinase 2)
- NOC2L (NOC2 like nucleolar associated transcriptional repressor)
- CLEC7A (C-type lectin domain containing 7A)
- STAG3 (STAG3 cohesin complex component)
- SLC29A3 (solute carrier family 29 member 3)
- HEATR3 (HEAT repeat containing 3)
- SNAPC4 (small nuclear RNA activating complex polypeptide 4)
- DHX16 (DEAH-box helicase 16)
- UBE2NL (ubiquitin conjugating enzyme E2 N like (gene/pseudogene))
- SLC7A7 (solute carrier family 7 member 7)
- GSTM3 (glutathione S-transferase mu 3)
- ZNF280D (zinc finger protein 280D)
- PCNX4 (pecanex 4)
- PRELID3B (PRELI domain containing 3B)
- NUP58 (nucleoporin 58)
- SLC31A2 (solute carrier family 31 member 2)
- INPPL1 (inositol polyphosphate phosphatase like 1)
- CD82 (CD82 molecule)
- SSR3 (signal sequence receptor subunit 3)
- C10orf88 (chromosome 10 open reading frame 88)
- MCTP1 (multiple C2 and transmembrane domain containing 1)
- BCL7C (BAF chromatin remodeling complex subunit BCL7C)
- RAB8B (RAB8B, member RAS oncogene family)
- ZNF804A (zinc finger protein 804A)
- CISH (cytokine inducible SH2 containing protein)
- NHEJ1 (non-homologous end joining factor 1)
- PDZD8 (PDZ domain containing 8)
- LOC729164
- SLC9A8 (solute carrier family 9 member A8)
- TRIM5 (tripartite motif containing 5)
- DNAJC12 (DnaJ heat shock protein family (Hsp40) member C12)
- C11orf68 (chromosome 11 open reading frame 68)
